# JMV-2959

Organism: Homo sapiens
Source: Enrichr library LINCS L1000 Chem Pert Consensus Sigs
Set type: genes differentially expressed after treatment with a drug or compound
Resource: https://maayanlab.cloud/sigcom-lincs/#/Download

Up-regulated or higher (242):
SELENOW, KRT20, E2F2, HSPB8, CPM, COL5A2, DES, YBX3, CHI3L2, GFAP, GYG2, NRN1, CDC42EP4, TCF4, SLC1A3, STARD3, HILPDA, NTRK2, FZD5, NXT2, GJA1, PCOLCE2, CYP4B1, APOBEC3B, SELENBP1,
EPHA4, DTNA, NPEPL1, GALNT12, NUP85, APLP2, ATP1A2, LTF, USP18, SCGB1A1, RAPGEF2, ADPGK, TMC5, AQP4, ALDH3A1, MAOB, EIF2S3, SELENOP, LY6D, PLCE1, DBI, CA10, MAOA, SORBS1, NDP,
PPM1H, SLC4A4, RGCC, ALDH1A2, GAL, ITGA7, COL1A2, PLP1, ACTC1, CLCA4, CHST11, GPATCH8, PGAP3, SLC47A1, ACSF2, ADCY2, TNMD, SDC2, DHRS11, GOLIM4, ID4, BIN1, KIF20A, ALDH5A1, CRABP1,
LGR5, ACSL5, EDN3, COL21A1, PTN, STXBP6, SLC26A3, DIO2, PCDH9, GPER1, ANXA6, FCER2, A2M, SPARCL1, TUBB2B, PLTP, SMAD1, CXCL3, FABP5, TNC, MYLIP, EGFL6, PRAME, SLC16A1, LRP4,
STX4, TNNC1, GREB1, ARHGAP6, GALNT7, CIDEC, MREG, PSMD3, MMP9, CXCL8, MMP12, TIMM17B, ADA, CLIC1, TNNC2, CD44, KRT13, QPCT, CAPG, MYL1, NTS, DEFA5, ZIC1, EYA2, RUBCNL,
CYP1A1, ANGPT1, COCH, NME4, FMOD, S100A10, GOLM1, STEAP1, SLC5A6, NRIP3, HEY1, CLCA1, SH3BGR, DRC9, PTPRZ1, PTPN4, CEACAM7, CTNNA2, THOC2, NEBL, RAMP1, HS3ST1, RADX, HPGD, CD99,
GNAS, MEOX2, SLC26A2, TUBB2A, CA11, TMEM164, RNASE1, GLUL, MT1M, MRPS16, COG7, MSX1, KLHL41, SLC2A3, CCL4, GSDMB, JAKMIP2, NEFH, NFATC3, PLP2, TSPAN7, LGALS3, FABP7, GRB7, TIMP4,
ANXA2, GSDME, ATF3, ACTA1, LGALS1, PTCH1, COLEC12, GRIA2, PAGE4, CCL22, EPHB6, TMEM158, CD320, SAT1, SPP1, TMSB15A, MYBPC1, AHNAK, EMP3, WIF1, STK26, NPTN, TTN, CLIC5, EMP1,
PRUNE2, MAP2K6, ANXA1, ACTG2, FKBP4, CKB, PACSIN3, USP7, SNAP25, SCGB1D2, NLRP2, FSTL1, FHL1, UBA1, CDK19, HSPA2, ELP5, SLN, ACE2, CNTNAP2, CHN1, GPM6A, GPC3, UQCRC2, BMP7,
HSPA4, ENPP2, ABCG2, PRKCB, PCCA, SMC1A, PPARG, TGFBI, P3H2, FCGBP, TMEM255A, CHRDL1, PVALB, GABRE, PIK3CA, ZDHHC11, GPC4

Down-regulated or lower (248):
ACVR1, ADCY9, ADGRG6, AFM, AKR1C1, AKR1C2, ALCAM, ALDH8A1, AMIGO2, AOX1, APOL3, ARG1, ARHGEF28, ARMCX1, ATP2A3, AUTS2, AXL, AZGP1, BCAR3, BGN, BHMT, BICC1, BMP6, BST1, C1RL,
C4BPB, C6, C7, CALD1, CCL19, CD200, CD4, CD55, CD9, CDC25B, CDH2, CEBPB, CEMIP, CEP170, CFH, CHST15, CILP, CISH, CITED2, CNIH1, COL14A1, COL8A1, COLEC11, CPB1, CPS1,
CPT1A, CRISP3, CRISPLD2, CRP, CTBS, CTSA, CTSD, CTSS, CX3CR1, CXCL10, CXCL11, CXCL12, CXCL9, CYP4F3, DACT1, DCN, DDAH1, DEFB1, DHCR24, DNAJA3, DNAJB4, DPYD, DPYS, DRAM1, DUSP11,
EDN1, EFEMP1, EIF2AK3, ELANE, EPCAM, EPHA3, ERAP2, ERBB3, ERBB4, ERLIN2, EVI2A, EXT1, F2R, F2RL1, F5, FAP, FBLN5, FBN1, FGL1, FRMD4B, FST, FTH1, FUT1, FZD6, GAB2,
GAS6, GASK1B, GATA6, GCA, GCH1, GNG11, GOLPH3L, GOLT1B, GOT1, GREM1, GSTM3, GULP1, GZMK, HAL, HDAC9, HTRA1, IGF1, IGF1R, IGFBP5, IKZF1, IL6ST, INSIG1, IRS1, ISL1, ITGA4,
ITGBL1, JMJD6, JUP, KDELR3, KIF14, KLHL21, KLK5, KRT14, L1CAM, LAMP5, LAPTM4B, LDLRAD4, LEPR, LGALS3BP, LGALS4, LPIN1, LRRC32, LSM5, LTBP2, LY96, MAMLD1, MAPKAPK3, MCFD2, MFSD1, MGAT2,
MN1, MOK, MPC1, MPO, MTHFD1, MYB, MYH10, NADK, NAT1, NMU, NPC1, NR2F6, NRCAM, P2RY13, PAPSS2, PCNA, PDE10A, PDE2A, PDIA3, PERP, PHACTR2, PHC2, PHLDA1, PIEZO2, PIK3CD,
PKP4, PLAT, PLEKHM1, PLK2, PLPBP, PLXNC1, PON1, PPIF, PRSS3, PTGIS, PXDN, RABGGTB, RECK, RGS4, RIPOR2, RPN1, RPS27L, RPS6KA2, RRBP1, S100A12, S100A8, SAV1, SCG5, SCUBE2, SDC1,
SDC4, SEC24D, SEC31A, SERPINA5, SERPINB2, SERPINE2, SFN, SGCE, SH3BP4, SH3YL1, SHB, SLC19A2, SLC31A2, SLC39A14, SLC3A1, SLIT2, SNAI2, SOAT1, SOCS2, SRM, ST6GALNAC5, STAP2, STAR, SULF1, SYNJ2,
TGFBR2, THBS1, THBS2, TIMM9, TIMP3, TLR4, TM7SF3, TNFSF4, TRIB3, TRIM22, UFM1, UGT2B15, UGT2B28, VAT1, VCAM1, VCAN, VDR, VNN1, WIPF1, WSB1, ZCCHC14, ZHX2, ZMAT3
